# Lsk Oga Vav-Cre Compared GSE116620 1

Organism: Mus musculus
Source: Enrichr library RNAseq Automatic GEO Signatures Mouse
Set type: genes differentially expressed between conditions of a GEO RNA-seq study

Up-regulated or higher (250):
1700024J04Rik, 1810049J17Rik, 2310011J03Rik, Abcb1b, Abtb3, Acbd6, Actr3b, Agpat4, Amdhd2, Angptl2, Apex1, Arf3, Arhgef40, Arpc4, Ass1, Atp5f1d, Atp5me, Atp5mg, Auh, B3galt5, Banf1, Bri3bp, Bud23, Capg, Ccnd1,
Cd96, Cdc42ep4, Cdh22, Celsr1, Cenpb, Cfl1, Chmp4b, Cnpy3, Cox7c, Cyba, Dbnl, Dcbld2, Dhrsx, Dhx16, Dip2c, Dleu7, Dock1, Dok2, Dpcd, Dpysl2, Dtd2, Dtnbp1, E2f1, Ece1, Edf1,
Eef1g, Eif3g, Eif4a1, Eif5a, Emc10, Emid1, Emp3, Epha10, Evi2a, Fabp5, Fau, Fbl, Frem1, Gadd45gip1, Galk1, Gapdh, Gipc2, Gm10036, Gm10797, Gm12882, Gm12901, Gm14434, Gm15081, Gm15195, Gm16510,
GM20390, GM20489, Gm20656, Gm20900, GM21798, Gm21988, Gm4735, Gm5111, Gm5660, Gm5766, Gm6594, Gm7125, Gm7332, Gm7336, Gm8520, Gm9245, Gm9794, Gm9843, Gnas, Gpr180, H2-D1, H2bc3, H3f3b, Hdac9, Hnrnpa0,
Ier5, Ighv1-43, Ighv1-66, Ighv2-3, Ighv3-7, Ighv4-2, Ighv5-1, Ighv5-9, Igkv11-125, Igkv16-104, Igkv3-12, Igkv6-15, Igkv8-30, Igtp, Isg15, Kcnn4, Kirrel1, Krt87, Lars2, Lcmt2, Lrba, Lta4h, Ly6g6c, Map7d1, Mapk12,
Mbtps2, Mrgpre, Mrpl12, Mrpl48, Mrps23, Msra, Mthfd1l, Mvp, Myl6, Myo6, Ndufa12, Nek6, Nphs1, Npm3, Nrde2, Nrgn, Nudcd3, Oaz1, Odc1, Osgep, Pdap1, Pfdn6, Phgdh, Phlda3, Pih1d1,
Pin4-ps, Pkm, Plekha7, Plekhg3, Plp2, Plxnb2, Pole3, Ppdpf, Ppp1r35, Prr5, Prss50, Psmb10, Psmb4, Psmc3, Psme2, Ptgir, Ptpa, Qdpr, Qng1, Rab3d, Rasgrf2, Rimbp2, Riox1, Rpl11, Rpl13a,
Rpl18a, Rpl23, Rpl27a, Rpl28, Rpl28-ps1, Rpl29, Rpl31, Rpl35a, Rpl36al, Rpl36a, Rpl38, Rpl8, Rplp1, Rplp2, Rps12-ps3, Rps13, Rps15, Rps16, Rps16-ps2, Rps20, Rps21, Rps23, Rps23-ps1, Rps27a, Rps28, Rps29,
Rps7, Rps9, Rtcb, Rwdd2a, Saa4, Samm50, Sap18b, Scand1, Serpina3n, Serpinb1a, Serpinh1, Slamf9, Slc1a5, Slc6a13, Slc7a1, Slc7a5, Snrpd3, Snrpf, Socs2, Sod1, Sorcs3, St14, Sumo3, Susd2, Svep1,
Sytl4, Tapbp, Tdg, Timm50, Tjp1, Tle5, Tll1, Tmem121, Tmem192, Tmem265, Tnfrsf18, Tnfsf8, Tnni1, Trappc12, Tspo, Txn1, Txnrd3, Uba52, Usp18, Vcp-rs, Vmn1r61, Vps37b, Zfp974, Zswim5

Down-regulated or lower (249):
2310061I04Rik, 9430015G10Rik, Aasdh, Abat, Abcc5, AC149090.1, AC182748.2, Acad10, Adamts10, Afm, Als2cl, Amd2, Amn1, Ankrd16, Ankzf1, Arhgap31, Arhgef25, Arid5b, Atp6-ps, B3galnt2, B9d1, BC005561, BC023105, Bpifc, Capn15,
Castor2, Catsperg1, Ccdc157, Ccdc39, Ccdc77, Ccnl1, Cep126, Cep135, Cep95, Cep97, Cfap54, Clic3, Clip3, Clk1, Col8a1, Cramp1, Ctsf, Cxcl16, D2hgdh, D3Ertd751e, Dalrd3, Dnaaf9, Dnaja4, Dnajb4, Dnal1,
Dusp11, Dynlt1c, Ehbp1, Elavl4, Elmod3, Epm2aip1, Ercc6, Erdr1x, Ern1, Fgf3, Fnbp4, Gab1, Gbp11, Glrp1, Gm10359, Gm12258, Gm12573, Gm12671, Gm13835, Gm14295, Gm14305, Gm14391, Gm14421, Gm15645, Gm2011,
Gm2026, Gm20683, Gm21092, Gm21985, Gm2539, Gm26992, Gm28557, Gm28661, Gm42878, Gm45234, Gm4631, Gm4989, Gm614, Gm6483, Gm7993, Gm8113, Gm9256, Gm9821, GM9864, Gng7, Golga1, Gpc2, Gpr141b, Gprasp1, Gstk1,
Guf1, Gvin4, Herc6, Ica1l, Ice2, Ift172, Ift80, Ighv1-78, Ighv6-3, Igsf9b, Ikzf2, Ints6l, Kansl1l, Kif3c, Klra9, Kmt5c, Krit1, Lamb2, Lyrm9, Maged1, Mapk1ip1, Mapk8ip3, Mccc1, Megf8, Mettl25b,
Mettl8, Mid1, Mid1-ps1, Mitf, Mrgpra2a, Mtcp1, Mturn, Mycbpap, Ndor1, Nfat5, Nicn1, Nisch, Nova1, Nradd, Oga, Ogt, Otub2, Pcsk1, Peg3, Per2, Pex26, Pgr, Pign, Pira2-ps1, Pisd-ps2,
Pla2g4b, Plag1, Plekha8, Pls3, Pnisr, Pnpla6, Pot1a, Pot1b, Ppip5k1, Pramel12, Prpf39, Ptpdc1, Rab11fip3, Rab40b, Rabl2, Ranbp6, Rasa4, Rbks, Rbm44, Rbm5, Rbmx, Rint1, Rnf208, Rprd1a, Rtl5,
Rtl6, Scai, Selp, Sfxn4, Sgip1, Slc18a2, Slc25a27, Slc25a40, Slc35g2, Slc36a4, Slc38a6, Slc5a9, Sos1, Speer1d, Sppl2b, Stag3, Steap4, Stx16, Sugp2, Supt20, Tapt1, Tdrkh, Tet2, Tia1, Tial1,
Tlcd5, Tmem140, Tmem181a, Tmem181b-ps, Tsc1, Tsga10, Ttbk2, Ttc12, Ttc14, Tulp3, Ubn2, Vldlr, Vmn1r65, Wdr19, Wdr31, Xkr6, Xlr3b, Zbed6, Zbtb26, Zfc3h1, Zfhx2, Zfp1003, Zfp1009, Zfp329, Zfp354a,
Zfp354b, Zfp354c, Zfp366, Zfp369, Zfp37, Zfp442, Zfp445, Zfp582, Zfp583, Zfp605, Zfp661, Zfp760, Zfp82, Zfp873, Zfp950, Zfp966, Zfp970, Zfp971, Zfp976, Zgpat, Zmym6, Zmynd15, Zscan18, Zscan26

Study: GSE116620
